# Paroxetine

Organism: Homo sapiens
Source: Harmonizome dataset DeepCoverMOA Drug Mechanisms of Action
Set type: drug perturbation
Association: gene-small molecule associations by differential expression of gene following small molecule perturbation
Measurement: protein expression by mass spectrometry

A benzodioxole that consists of piperidine bearing 1,3-benzodioxol-5-yloxy)methyl and 4-fluorophenyl substituents at positions 3 and 4 respectively; the (3S,4R)-diastereomer. Highly potent and selective 5-HT uptake inhibitor that binds with high affinity to the serotonin transporter (Ki = 0.05 nM). Ki values are 1.1, 350 and 1100 nM for inhibition of [3H]-5-HT, [3H]-l-NA and [3H]-DA uptake respectively. Displays minimal affinity for alpha1-, alpha2- or beta-adrenoceptors, 5-HT2A, 5-HT1A, D2 or H1 receptors at concentrations below 1000 nM, however displays weak affinity for muscarinic ACh receptors (Ki = 42 nM). Antidepressant and anxiolytic in vivo. (Chemical Entities of Biological Interest Ontology, CHEBI_7936)

High expression (100):
- TSPAN3 (tetraspanin 3)
- TMEM260 (transmembrane protein 260)
- SASH1 (SAM and SH3 domain containing 1)
- ANTXR2 (ANTXR cell adhesion molecule 2)
- BACH2 (BACH transcriptional regulator 2)
- TNNC2 (troponin C2, fast skeletal type)
- FDFT1 (farnesyl-diphosphate farnesyltransferase 1)
- FGFBP1 (fibroblast growth factor binding protein 1)
- KIZ (kizuna centrosomal protein)
- CEMIP (cell migration inducing hyaluronidase 1)
- PCSK9 (proprotein convertase subtilisin/kexin type 9)
- MIEN1 (migration and invasion enhancer 1)
- MXRA7 (matrix remodeling associated 7)
- NR4A2 (nuclear receptor subfamily 4 group A member 2)
- ZNF536 (zinc finger protein 536)
- CYB5A (cytochrome b5 type A)
- DISP2 (dispatched RND transporter family member 2)
- ARHGEF37 (Rho guanine nucleotide exchange factor 37)
- MCOLN2 (mucolipin TRP cation channel 2)
- CELSR3 (cadherin EGF LAG seven-pass G-type receptor 3)
- CALM2 (calmodulin 2)
- RPAIN (RPA interacting protein)
- AAMDC (adipogenesis associated Mth938 domain containing)
- HMGCR (3-hydroxy-3-methylglutaryl-CoA reductase)
- C7 (complement C7)
- DOHH (deoxyhypusine hydroxylase)
- MCFD2 (multiple coagulation factor deficiency 2, ER cargo receptor complex subunit)
- MFAP3 (microfibril associated protein 3)
- CASP9 (caspase 9)
- CASP10 (caspase 10)
- CUTA (cutA divalent cation tolerance homolog)
- HAUS7 (HAUS augmin like complex subunit 7)
- AVEN (apoptosis and caspase activation inhibitor)
- RPL37 (ribosomal protein L37)
- ENOX2 (ecto-NOX disulfide-thiol exchanger 2)
- HMGCS1 (3-hydroxy-3-methylglutaryl-CoA synthase 1)
- IDI1 (isopentenyl-diphosphate delta isomerase 1)
- ELAPOR2 (endosome-lysosome associated apoptosis and autophagy regulator family member 2)
- LRP12 (LDL receptor related protein 12)
- NENF (neudesin neurotrophic factor)
- GJC1 (gap junction protein gamma 1)
- CSTF2 (cleavage stimulation factor subunit 2)
- POLR2I (RNA polymerase II subunit I)
- ARG2 (arginase 2)
- DBI (diazepam binding inhibitor, acyl-CoA binding protein)
- DDTL (D-dopachrome tautomerase like)
- TSR2 (TSR2 ribosome maturation factor)
- ALPK3 (alpha kinase 3)
- DUOX1 (dual oxidase 1)
- PPP1R3D (protein phosphatase 1 regulatory subunit 3D)
- TMEM135 (transmembrane protein 135)
- UBQLN1 (ubiquilin 1)
- CLTA (clathrin light chain A)
- NCOA4 (nuclear receptor coactivator 4)
- RIOX1 (ribosomal oxygenase 1)
- SERPINI1 (serpin family I member 1)
- TFAP2C (transcription factor AP-2 gamma)
- RFX7 (regulatory factor X7)
- ZNF189 (zinc finger protein 189)
- ERBB3 (erb-b2 receptor tyrosine kinase 3)
- FADS1 (fatty acid desaturase 1)
- MVK (mevalonate kinase)
- SLC2A4RG (SLC2A4 regulator)
- PLEKHG1 (pleckstrin homology and RhoGEF domain containing G1)
- H1-0 (H1.0 linker histone)
- CHCHD4 (coiled-coil-helix-coiled-coil-helix domain containing 4)
- CD63 (CD63 molecule)
- TLCD4 (TLC domain containing 4)
- SPHK2 (sphingosine kinase 2)
- SLC67A1 (solute carrier family 67 member 1)
- APOB (apolipoprotein B)
- TM7SF3 (transmembrane 7 superfamily member 3)
- MYL6 (myosin light chain 6)
- MFAP3L (microfibril associated protein 3 like)
- MED8 (mediator complex subunit 8)
- GATA2 (GATA binding protein 2)
- IFI30 (IFI30 lysosomal thiol reductase)
- PLPP2 (phospholipid phosphatase 2)
- KLHL2 (kelch like family member 2)
- ZNF362 (zinc finger protein 362)
- DFFB (DNA fragmentation factor subunit beta)
- AKT1S1 (AKT1 substrate 1)
- PBXIP1 (PBX homeobox interacting protein 1)
- PAIP2 (poly(A) binding protein interacting protein 2)
- CDKN1A (cyclin dependent kinase inhibitor 1A)
- ADIPOR1 (adiponectin receptor 1)
- CYP1A1 (cytochrome P450 family 1 subfamily A member 1)
- WNK2 (WNK lysine deficient protein kinase 2)
- RRN3 (RNA polymerase I transcription factor RRN3)
- NUCB1 (nucleobindin 1)
- BCAS2 (BCAS2 pre-mRNA processing factor)
- ANKRD18B (ankyrin repeat domain 18B)
- PECR (peroxisomal trans-2-enoyl-CoA reductase)
- JPT1 (Jupiter microtubule associated homolog 1)
- NUP62 (nucleoporin 62)
- LSS (lanosterol synthase)
- PARP16 (poly(ADP-ribose) polymerase family member 16)
- SQLE (squalene epoxidase)
- H2AC21 (H2A clustered histone 21)
- FAM171A2 (family with sequence similarity 171 member A2)

Low expression (98):
MYH8 SMPD1 ZG16B DCHS1 CCDC112 ASAH1 PPP1R26 NAAA PPT1 HAL TDRD6 SHROOM2 SLC10A4 IGFBP3 TFR2 ZNF525 ZNF714 GRB14 LYRM1 MT-ATP6 PLIN2 MCOLN1 GSTZ1 ULBP1 FAT2
REV3L HIVEP2 SERINC1 DDX52 SLC7A1 CASP4 AP5S1 SOCS2 ZNF696 TCP11L1 NUDT6 SFR1 GLT8D1 PPP3CB NEB ZNF34 JAK2 B2M CKM ATP8B3 CCDC158 BCORL1 CEP44 EREG HBA1
FAM53B DKK1 POLH ZNF451 MYH2 ADGRE2 ABHD5 VWA3B SDC4 TSPAN31 TNFRSF10A MRPL33 RBP7 C6orf47 SLC12A4 AUNIP TGOLN2 F3 RGN ENTREP3 MIMS2 HSPA8 ZNF711 TSPAN14 NIPA1
EEF2KMT ALKBH1 TTYH3 SLC35C1 CCNC CAV2 CETN1 RAP1B TSC22D2 TOP1MT DNAH1 PML TSPAN9 UNC13D SLC6A6 ZNF689 CBLC GNPNAT1 PRG4 CERS6 SLC7A2 CFAP418 SLC35F2

Link: https://pubchem.ncbi.nlm.nih.gov/compound/43815
